Organism: Rattus norvegicus
Source: Enrichr library DrugMatrix
Set type: genes differentially expressed in rat or human cells and tissues after a compound
Resource: https://ntp.niehs.nih.gov/drugmatrix/

Up-regulated or higher (299):
Abca8a, Abcb11, Abcb6, Abcc2, Abcc6, Abhd14b, Acaa1b, Acaa2, Acad8, Acadm, Acads, Acadvl, Acly, Actl6a, Adora3, Adra2b, Ak2, Alb, Aldh3a2, Amacr, Aox1, Apoc1, Arap1, Arhgap21, Asgr2,
Aspg, Atf3, Atp1b1, Azgp1, Baat, Baz1b, Bcar3, Bet1, Bnip3l, Bri3, Bsg, Btg2, C10h5orf15, C17h6orf62-ps1, C18h18orf32, C1h11orf58, C4bpa, C9, Cavin3, Ccdc126, Cd302, Cdh1, Cdh17, Ces1c, Cfi,
Cib1, Clic2, Cmbl, Cmc1, Col18a1, Copb2, Cops4, Cpb2, Cpeb4, Cpn1, Cpt1a, Crem, Ctbs, Ctdsp1, Cth, Ctsc, Cxcl1, Cxcl12, Cyp2c22, Cyp3a18, Dab2ip, Ddx1, Dhrs1, Dlc1, Dmac1,
Dnajc15, Dnajc3, Uox, Dpp4, Dpyd, Dram2, Eci3, Eif2s1, Eif3h, Eif4a1, Eif5, Emc2, Enpep, Enpp2, F5, Fabp1, Fabp7, Fahd1, Fbp1, Fbxw5, Fcna, Fgf9, Fth1, G0s2, Gadd45a,
Gc, Gcgr, Gclc, Gdi2, Glmp, Glod5, Gnpnat1, Gpx3, Gsta2, H1f0, Hexa, Hmga2, Hnrnpm, Hp, Hsd17b2, Hsd17b6, Hspa8, Iah1, Id2, Ier2, Il4r, Inhbe, Insig2, Isca1, Isca2,
Jade1, Jtb, Jun, Jund, Kat2b, Kdelr1, Kdelr2, Pnp, Klkb1, Lamtor1, Ldha, Lmbrd1, LOC120101643, Lrba, Lrp1, Lrpap1, Lsr, Map2k5, Map4k3, Marchf6, Mat2b, Mcee, Mgat4b, Mgmt, Mgst1,
Mpnd, Mrpl28, Mrpl32, Mrpl9, Mrps24, Msrb1, Mst1, Mtarc2, Mtor, Myh9, Naxe, Ndufb8, Nedd4, Nedd8, Nfe2l2, Nit1, Nit2, Nlgn2, Npc2, Nptxr, Numb, Nupr1, Orm1, Ostf1, Papss2,
Pdia4, Pemt, Pfdn1, Phlda3, Pigu, Pkig, Plcg1, Plk2, Pmvk, Pnpt1, Pnrc1, Popdc2, Ppa1, Prdx2, Prkd3, Prodh2, Psmb10, Psmb3, Psmb7, Psme1, Psme4, Pts, Qprt, Rab17, Ran,
Rarres2, Rbm8a, Rbp1, Rdh10, Retsat, RGD1561181, RGD1565889, Rida, Rmnd5a, Rnaset2, Rnf139, Rpl10, Rpl10a, Rpl12, Rpl32, Rpl6, Rps15, Rps19, Rps3a, Rps6, RT1-Da, Sae1, Samm50, Sar1b, Scoc,
Sdc2, Sdf2l1, Sdhb, Sec63, Selenop, Septin2, Serp1, Serpina10, Serpina11, Serpina3c, Serpina3m, Serpina3n, Serpind1, Serping1, Sfr1, Slc10a1, Slc17a5, Slc19a2, Slc22a18, Slc22a7, Slc25a25, Slc25a30, Slc27a2, Slc2a5, Slc38a2,
Slco2b1, Slpi, Smagp, Smco4, Sparc, Spcs3, Sptbn1, Srd5a1, Stat2, Sult1b1, Sult1e1, Sult2a1, Sumo3, Tacr1, Tars1, Tbca, Tln2, Tm4sf4, Tm9sf2, Tmed10, Tmed7, Tmem126a, Tmem134, Tmem14c, Tmem223,
Tmem256, Tmem50a, Tmpo, Tmt1a, Tor1a, Tprg1l, Tpt1, Trpm7, Tst, Ube2l6, Ugt2b15, Unc5a, Uqcrh, Urah, Use1, Uso1, Usp18, Usp3, Uxt, Vps29, Wfdc2, Ythdf3, Zfp260, Zfp36l1

Down-regulated or lower (301):
A2m, Acat1, Acox2, Acss2, Acta2, Adh1c, Adh4, Adi1, Adtrp, Ahcy, Akap4, Akr1c14, Akr7a3, Alas1, Alas2, Amfr, Anapc5, Ang, Ap2m1, Apcs, Apoa2, Apoa5, Apoe, Araf, Arf4,
Arg1, Arl8b, As3mt, Asgr1, Atp5f1a, Atp5f1c, Atp5f1d, Atp5mc1, Atp6v1h, Avpr1a, Babam1, Banf1, Bckdhb, Bkgd, C1qb, C1s, C2, C3, C4bpb, C5h1orf210, Ca3, Calm2, Cbs, Ccl6, Ccs,
Cd14, Cdc42, Cdo1, Cebpa, Chmp5, Chpt1, Cideb, Clcn1, Clec4f, Clpx, Clta, Cltc, Clu, Comt, Cops9, Cr1l, Ctsh, Cyb5a, Cyp1a2, Cyp2c11, Cyp2c6, Cyp2e1, Cyp3a23-3a1, Cyp51, Cyp7a1,
Dcxr, Ddc, Decr1, Depp1, Dhtkd1, Dpp7, Dpys, Echs1, Ehhadh, Ei24, Eif4ebp1, Eln, Emc3, Enpp3, Ephx1, Esd, Etfb, Ethe1, Fahd2a, Farsb, Fbl, Fbxo9, Fetub, Fgb, Fmo1,
Fmo3, Fmo5, G6pc1, Gabarap, Gamt, Gbe1, Gch1, Gchfr, Gckr, Gclm, Gjb1, Gk, Glul, Glyatl2, Gnmt, Gsr, Gsta3, Gstt3, Guk1, Hadh, Hao2, Havcr1, Herpud1, Hibadh, Hmgcs1,
Hmgn1, Hnrnpk, Hrg, HSD3B, Hspe1, Hypk, Ibsp, Icam1, Idi1, Immt, Itih3, Itih4, Kcna2, Klf15, Kynu, Lamtor2, Ldhal1, Lgals8, Lhfpl3, Lman1, LOC120102456, LOC498277, LOC679725, LOC685548, Lrpprc,
Lypla2, Lyplal1, Lyve1, Macrod1, Mbl1, Mdh2, Mfn2, Micos10, Mif, Mpst, Mrfap1, Mrpl17, Mrpl43, Mrps16, Mrps35, Mrps7, Msmo1, Mxd4, Myd88, Ndufa3, Ndufa5, Ndufaf8, Ndufb10, Ndufb7, Ndufs6,
Nfib, Ninj1, Nipsnap1, Nipsnap3a, Nme2, Nop10, Nr0b2, Nrep, Nudt4, Osgin1, Otc, Ovca2, Pabir1, Pacc1, Pah, Park7, Pcbp1, Pck1, Pdia3, Pdk2, Perp, Pfkfb1, Pgam1, Pgap6, Pgk1,
Pigr, Pitpnb, Pklr, Plg, Plpp3, Polr2f, Pon1, Pon2, Ppdpf, Prdx1, Proc, Prph, Psma6, Psmb4, Psmc1, Psmc5, Psmd12, Psmd4, Psmd6, Psme2, Pttg1ip, Pxmp2, Rab5if, Rab6a, Raly,
Rbbp7, Rdh16, Reep6, Rexo2, RGD1564906, Rnase4, Rnasek, Rnf130, Rpl23, Rps10, Rps20, Rps5, Rps8, Rpsa, Rrbp1, Rrp7a, Rtl8a, S100a16, S100b, Sccpdh, Sdcbp, Sec11c, Secisbp2l, Selenof, Sert1,
Shfl, Slc37a4, Slc6a13, Slc7a9, Slc8a2, Smad5, Smim14, Snrpb, Snw1, Snx3, Sod1, Spp2, Stap2, Stard10, Stmn1, Sub1, Suclg1, Sult1a1, SULT1C1, Tarbp2, Tfrc, Tgm2, Timm10, Timm23, Timm8a1,
Tmbim6, Tmed9, Tmem176a, Tmem183a, Tsku, Tspan31, Ttc13, Tubb4b, Txn1, Txndc12, Ubqln1, Ugdh, Upb1, Uqcrc2, Vdac2, Vdac3, Vegfa, Vps51, Vtn, Wbp1l, Wbp2, Wdr12, Wdr83os, Zfp354a, Zfp410,
Zfyve21

Gene list: Pioglitazone-3 mg/kg in Corn Oil-Rat-Liver-0.25d
